Gene list: Aminoglutethimide-350 mg/kg in CMC-Rat-Liver-3d
Species: Rattus norvegicus
Database: Enrichr library DrugMatrix
Set type: genes differentially expressed in rat or human cells and tissues after a compound
Resource: https://ntp.niehs.nih.gov/drugmatrix/

Up-regulated or higher (321):
Fkbp1a, Herpud1, Gda, Cpt2, Rnf139, Psmd6, Eci3, Nipsnap1, Akr7a3, Mrpl17, Ephx1, Hspe1, Ctsc, Hoga1, Selenbp1, Rps11, Hspb8, Psma6, Decr1, Copb2, Lamp1, Adora3, Nqo1, Rab5if, Psma1,
Rpl10, Copa, Prelid1, Rps10, Tacr1, Cd14, Tcp1, Ppm1b, Cyp2c6, Abcb11, Sdf2l1, Sdcbp, Haao, Nme2, Pnpla2, Reep6, Psmd3, Grpel1, Slc25a3, Glod5, Itpa, RGD1561181, Cbr4, Slc27a2, Cd63,
Ugdh, Emc3, Ndufb11, Tmed2, Dlat, Slc22a18, Tmed10, Cpeb4, Apoa1, Emc10, Rab11a, Gars1, Swi5, Rexo2, Osgin1, Sumf2, Exosc4, Mpst, Zwint, Mrps23, Ppp2r1b, Lrp11, Ccs, Uggt1, Ggh,
Gsta2, Psma5, Sod2, Ywhah, Masp2, Psmd9, Dnpep, Alas1, Canx, Eif4a1, Fkbp11, Usp5, Prdx2, Ahcy, Insig2, Mrps18b, Trappc6a, Hadhb, Cops4, Wbp2, Psme4, Creg1, Cyb5a, Immt, Adi1,
Timm23, Hprt1, Mal2, Bzw1, Rack1, Retsat, Slc6a13, Prdx1, Bkgd, Pabir1, Psmd13, Ak3, Cope, Rpl10a, Eef2, Tpsb2, Cyp3a23-3a1, Fads1, Dstn, Mrpl14, Cyp2c22, Slco1a1, Hspa8, Tuba1b, Selenof,
Abcc3, Aox1, Rex1bd, Nlgn2, Nploc4, Pecr, Txn1, Ssr2, Rpl12, Xylb, Tsku, HSD3B, Atf3, Suclg1, Srm, Afg3l2, Pdlim1, Pdia3, Ftcd, Slc22a1, Hmgcr, Atp5pb, Rpsa, Slc2a2, Pgrmc1,
Acaa2, Churc1, Tmem205, Pdia4, Akr1a1, Lrpprc, Clu, Nipsnap3a, Cavin3, Bri3, Ebpl, Acsm2, Acadvl, Bsg, Nr0b2, Acox1, Atp5mc2, Bola1, Grhpr, Acaa1b, Psmb3, Gclc, Pigr, Uqcrc2, UGT1A6,
Ces1e, Arl5a, Ctsd, C1qbp, Tbce, Cfl1, Tmem14c, LOC302085, Nptxr, Acox2, Pbld1, Hmga2, Psmb7, Etf1, Adh4, Gadd45a, Me1, Gsr, Psma4, Slc39a4, Akr1d1, P4hb, RGD1564906, Irak1, Gclm,
Abcb6, Higd2a, Npm1, Tmem97, Sod1, Psmc1, Ubl3, Cmbl, Myh9, Timm13, Babam2, Acsl4, Isyna1, Gstm1, Gsta3, Stbd1, Micos10, Cxcl9, Ttn, Taldo1, Atp5f1d, Psmd11, Ddc, Clpp, Pef1, Mbl1,
Comtd1, Ctsl, Enc1, Ugt2b15, Usp14, Stap2, Vps29, Prps1, Hsd3b7, Ethe1, Pon1, Orm1, Smad5, Ap2m1, Marchf6, Eif4ebp1, Bcap31, Plin3, Atp5po, Osbpl9, Akr1c14, Mbd3, Srsf5, Rps17, Hpn,
Clec4f, Pold4, Gpx2, Rnh1, Ptgr1, Cox19, Rps19, Slc48a1, Ube2b, Sec11c, Ppm1a, Ipo4, Nedd8, Acads, Slc20a1, Dhtkd1, Rad23b, Cidea, C5h1orf210, Psmc4, Nr1h4, Psmd2, Rpl39, Katnbl1, Mif,
Rbis, Eif2s1, Gstt3, Serpina10, Ppa1, Abcc2, Srsf11, Ppp1cb, Icam1, Gstp1, G3bp2, Tfrc, Slc3a2, Slc25a20, Tfam, Med25, Pitrm1, Lamtor1, Psme1, Shmt2, Vdac2, Pgam1, C4bpa, Cyp3a18, CES5,
Glyatl2, Polg, Psmc5, Cldn3, Anp32e, Cyp1a1, Enpp2, Tmed9, Psmd4, Pcbp1, Ubqln1, Serp1, Rps20, Sar1b, Sephs2, Hmox1, Hsd17b2, Grp, Cltc, Psmc2

Down-regulated or lower (279):
Slc34a2, Mtarc2, Man1a1, Tmem256, Il33, Papss2, Prodh1, Abca8a, Ndufv2, G6pc1, Inmt, Cdc50a, Vtn, Nit2, Ankrd13c, Prkd3, Fmo1, Carhsp1, Rpl32, Cyp2c11, Eef1b2, Aldh3a2, Echdc1, Enpep, Ldhal1,
As3mt, Zfand6, Upb1, Cbs, Azgp1, Pah, Wbp1l, Cd302, Smim14, Ybx3, Cpb2, Abcc6, Cyp51, Amacr, C3, Pmvk, Lrp1, Sult2a1, Ca3, Rarres2, Spp2, Stmp1, Mtarc1, Cfi, Pxmp2,
Isca2, Sdhb, Lypla1, Atp5f1c, Prodh2, Stat2, Cth, Itih3, Glul, Fbp1, Ttc13, Rpl35a, Fcna, LOC120101643, H1f0, Clta, Apoa5, Atp5f1a, Plpp3, Tmem150a, Snw1, Nrbp2, Avpr1a, Ibsp, F5,
Tm4sf4, Timm8a1, Gls2, Mgmt, Prph, Fmo5, Cyp2e1, Serpind1, Fahd1, Slco2b1, Hsd17b6, Os9, Inpp5d, Psmb4, Echdc2, Clpx, Aldh6a1, Slc19a2, Fasn, Sult1a1, Atp5mc3, Alas2, Pnp, Nr1h3, Sdc2,
Serping1, Nfe2l2, Id2, SULT1C1, Mpc1, Adipor2, Cyp7a1, Cyp2a2, C1s, Serpina3m, Itih4, C4bpb, Acss2, Cyp4f6, Pon2, Alb, Apoc1, Slc25a30, Gnb1, Kank1, Cela1, Kynu, LOC685548, Reln, Mgst1,
Rps3a, Acly, Npc2, Tpt1, Proc, Aadac, Ctdsp1, Cisd1, Otc, Rcl1, Scp2, Adhfe1, Msrb1, HIST1H4B, Ccl6, Msmo1, Rps6, Dio1, Nt5e, Dcxr, Tram1, Fetub, Rnase4, Cdo1, Cp,
Dnase1l3, C2, Igfbp3, Gckr, Map2k5, Apoe, Apoa2, Ndufa5, C13h1orf115, RGD1565889, Hspa5, Cideb, Rnls, Ccdc80, Rida, Popdc2, C1qa, Ndufb7, Zfp36l1, Serpina11, Asgr2, Ppp1r3c, Pts, Cxxc5, Rpl6,
Smpd1, Nsdhl, Adtrp, Pex5, Nrep, Rbp1, Prdx4, C9, Slc10a1, RGD1309362, G0s2, Hsbp1, Selenoh, Napa, Egfr, Serpina3c, Lmbrd1, F10, Dpys, Banf1, Xpo7, Rpl29, Stac3, Amfr, Slc25a25,
Adh1c, Ssna1, Ehhadh, Rab29, Apcs, Srd5a1, Hacl1, Alcam, RT1-Da, Gbe1, Fabp1, Cops9, Kmo, Hao2, Pkig, Khk, Sparc, Fahd2a, Mtch2, Tm9sf2, Cd74, Etfb, Hp, Xpc, RGD1565157,
Ciao2a, Cxcl12, Ak2, Mxd4, Aadat, Oaf, Plbd1, Csrp1, C1qb, Vegfa, Hsd17b10, Bckdhb, Erlin1, Cyp1a2, Snrnp25, Pemt, Gc, Ldha, Rps8, Hadh, Sult1e1, Lipc, Dgat2, Asgr1, Faap24,
Dpyd, Cisd3, Spcs3, Fabp7, Ang, Dmgdh, Ybx1, Tars1, Ppdpf, Pkdcc, Ece1, St3gal6, Selenop, Fcgrt, Sert1, Tsc22d1, Mvd, Tmem183a, Ndufa3, Lcat, Pck1, Mgat4b, Acadm, Fgb, Nfib,
Akap4, Comt, Uqcrh, Gnmt
